Organism: Homo sapiens
Source: Enrichr library HDSigDB Human 2021
Set type: gene signatures collected for Huntington's disease research
Resource: https://www.hdinhd.org/

Genes (874):
ABAT, ABCA1, ABCC3, ABCC5, ABCD1, ABHD2, ABHD8, ABLIM1, ACAP2, ACBD4, ACHE, ACOT1, ACOT2, ADAM19, ADAMTSL2, ADCY6, ADGRA2, ADM, ADSS1, AEBP1, AGFG2, AGO2, AGRN, AK1, AKR1B10,
AKR1B15, ALDH18A1, ALDH1L2, ALDH2, ALDH4A1, ALDOA, AMDHD2, ANK3, AP2A2, APOL1, APOL2, APOL3, APOL4, ARHGAP11A, ARHGAP18, ARHGAP19, ARHGAP45, ARHGDIG, ARHGEF2, ARL6IP1, ARRDC3, ARVCF, ASCC2, ASF1B, ASH1L,
ASNS, ASPH, ASS1, ATAD2, ATAD5, ATF3, ATF6, ATP1A1, ATP8B2, ATXN10, AURKB, AXL, B4GALT5, BACE2, BAHCC1, BAMBI, BBC3, BCAN, BCAP31, BCAT1, BCOR, BGN, BIN1, BLM, BMPR1A,
BNC2, BOK, BRCA1, BRCA2, BRSK2, BSCL2, BST2, BTG3, C1QTNF1, C1R, CA6, CALM1, CAMK2A, CAMSAP3, CANX, CAPZA2, CARHSP1, CAVIN1, CAVIN2, CAVIN3, CBFA2T3, CBFB, CBX5, CBX6, CCDC169-SOHLH2,
CCDC18, CCDC92, CCN1, CCN4, CCNA2, CCNE2, CCNF, CD47, CD74, CD9, CDC25A, CDC27, CDC45, CDC6, CDCA2, CDCA3, CDCA8, CDH17, CDK1, CDK18, CDKN1A, CDON, CDR2L, CDSN, CENPB,
CEP131, CEP250, CEP68, CFL2, CHAF1A, CHAF1B, CHCHD1, CHD2, CHKA, CHN2, CHRNA3, CHRNA5, CHRNB4, CHST11, CHSY1, CHTF18, CITED2, CKAP2L, CLCN3, CLIC1, CLN6, CLSPN, CLU, CLVS1, CNN2,
CNR1, COL14A1, COL16A1, COL4A1, COPE, CORO2B, CPE, CPLX2, CRAT, CREB3L2, CRHR1, CRKL, CRLF2, CSF1, CSRNP1, CSRP1, CSTB, CTDSP2, CTHRC1, CTSB, CTSO, CUX1, CWC27, CXCL10, CXXC4,
CYP26B1, CYP4B1, CYTH3, DAAM1, DAG1, DBF4, DCBLD2, DCDC2, DCTN2, DDIT3, DDX60, DENND5A, DEPTOR, DES, DGKI, DHCR7, DHFR, DHFR2, DIAPH1, DISC1, DISP1, DIXDC1, DKK1, DKK3, DLGAP5,
DNMT3A, DOCK10, DOCK3, DPYSL3, DPYSL5, DSTYK, DTL, DTX3L, DUSP1, DUSP16, DUSP3, DUSP8, DYNC1LI2, DYSF, E2F1, E2F7, ECT2, EEF1G, EFNA5, EHD1, EIF2AK2, EIF3C, EIF3CL, EIF4EBP1, ELFN1,
EMID1, EMILIN1, EML1, ENG, ENPP1, ENPP3, EP300, EPB41L3, EPHA8, ERMARD, ESCO2, ESD, ESPL1, EXD2, EXOC4, F2R, F2RL2, F5, FAAP20, FADS3, FAIM2, FAM117A, FAM13C, FAM149A, FAM163A,
FAM168A, FAM20B, FAM219A, FAM89A, FANCA, FANCD2, FAU, FBLN1, FBXO5, FBXW9, FCF1, FEZ2, FGD2, FGF1, FIGN, FIGNL1, FKBP10, FLNB, FLNC, FMR1, FNBP1, FOXK2, FOXM1, FOXP1, FRMPD1,
FSTL1, FXN, FXYD5, FZD4, FZD5, FZD7, GABPB2, GADD45A, GALNT12, GAP43, GAPDH, GAREM1, GAREM2, GAS5, GBP4, GBP7, GCA, GCNT4, GGT5, GINS2, GLO1, GM2A, GMPR2, GNG3, GNPNAT1,
GOLM2, GPNMB, GPR146, GPR22, GPR85, GRHL2, GSN, GSTP1, GTPBP2, GUCY1B1, H1-0, H2BC10, H2BC11, H2BC21, H2BC4, H2BC5, H2BC6, H2BC7, H2BC8, HASPIN, HAUS1, HAX1, HDAC9, HELZ2, HGH1,
HID1, HIPK1, HLX, HMMR, HMOX1, HSD3B7, HSF4, HSP90AA1, HSP90AA4P, HSP90AB1, HSP90AB3P, HSPA12A, HSPA5, HSPA8, HSPB8, ICAM2, ID4, IDH2, IER3, IFI27, IFI27L1, IFI27L2, IFRD1, IGF2BP3, IGFBP4,
IGFBP5, IGFBP6, IGSF3, IL11RA, IL23A, ILK, INO80D, INPPL1, IQCJ-SCHIP1, IQGAP2, IQSEC1, IRF7, IRS2, ISG15, ISOC1, ITFG2, ITGA1, ITGA5, ITGA8, ITGB3, ITGB4, ITM2B, ITPK1, ITPRID2, IVD,
JADE2, JPT2, JUN, JUND, JUP, KCNAB1, KCTD6, KIF11, KIF18B, KIF23, KIF2C, KIF4A, KIF4B, KIFC1, KIRREL1, KLC1, KLF10, KLF12, KLHDC10, KMT5B, KNSTRN, KREMEN1, KTN1, LAMB2, LAMC2,
LARP4, LGALS3BP, LGALS8, LGALS9, LGALS9B, LGALS9C, LHX2, LIMA1, LIMCH1, LIN54, LINC02210-CRHR1, LIX1, LMBRD1, LNPEP, LONP1, LONRF3, LOXL2, LOXL3, LRATD2, LRR1, LRRC75B, LRRN3, LTBP4, MAB21L2, MACROH2A2,
MADD, MAGEA10, MAGEA11, MAGEA3, MAGEA4, MAGEA6, MAGEA8, MAGEA9, MAGEA9B, MAMDC2, MAML2, MAN2C1, MAPK4, MARCHF2, MAVS, MBNL1, MCAM, MCM10, MCM2, MCM4, MCM5, MCM6, MDC1, MECP2, MEST,
METRN, MFNG, MGME1, MIB2, MICAL2, MILR1, MINAR2, MIS12, MIS18A, MIS18BP1, MKI67, MMP11, MMP19, MOB1B, MOGAT2, MPDZ, MPST, MRPL16, MRPL23, MSH6, MSMO1, MSN, MTAP, MTFR2, MTTP,
MVP, MX1, MX2, MXD1, MXRA7, MYADM, MYB, MYBL2, MYL6, MYLIP, MYO5A, MYOF, MYPOP, NACC2, NAPB, NARF, NARS1, NAV1, NBEAL2, NCAPG, NCOA3, NDC80, NDRG4, NECAB1, NECTIN2,
NECTIN4, NEDD9, NEO1, NES, NET1, NFIB, NFIC, NFIL3, NFKB2, NFKBIA, NFU1, NGFR, NIN, NIP7, NLK, NLRP4, NMRAL1, NMRK1, NOAZFP, NPTN, NPY, NR1D1, NR1D2, NRIP2, NRSN1,
NRXN3, NSL1, NUAK1, NUDT18, NUSAP1, NXF2, NXF2B, NXPE3, OAS2, OAS3, OCRL, OGDH, OGDHL, OIP5, OLFM1, OLFML3, P4HA3, PABIR2, PAM, PANX1, PAQR3, PARP14, PARPBP, PAXIP1, PBK,
PBLD, PCDHAC2, PCDHGC3, PCLAF, PCOLCE, PCP4, PCYOX1, PDE4A, PDE4B, PDLIM2, PDLIM5, PDLIM7, PDPK1, PDPK2P, PDZD2, PECAM1, PEDS1, PEDS1-UBE2V1, PFAS, PHACTR2, PHC1, PHC3, PHOX2A, PI4K2A, PIGN,
PIP5K1C, PLA2G2E, PLAT, PLAUR, PLCD3, PLCE1, PLEKHG5, PLIN2, PLPPR4, PLS3, PLTP, PLXNA1, PLXNA4, PLXNC1, PMEL, PML, PMM1, PNPLA7, PNPLA8, POC5, PODXL, POLE, POLR2A, POLR2C, POU6F2,
PPAT, PPFIA3, PPFIBP2, PPM1A, PPM1L, PPP1R10, PPP1R15A, PPP1R9B, PPP2R5B, PRC1, PRDM8, PRICKLE2, PRKCA, PRKCI, PRND, PROM1, PRR13, PRR14L, PRRC2A, PRTG, PSMA6, PSMB5, PSMC1, PSMD13, PSPH,
PTGS1, PTK7, PTN, PTPRF, PTPRN, PTPRN2, PTPRR, PTPRS, PURB, PWWP3A, RABGAP1L, RABGGTA, RAD18, RAD21, RAD54L, RADIL, RAPGEF5, RAPGEFL1, RARG, RASSF8, RBM25, REEP2, RELA, REM2, RFTN1,
RGS3, RHBDF2, RHOBTB2, RHOC, RHOQ, RHOU, RHOV, RIN1, RND1, RND2, RNF149, RNH1, RNPC3, RPA1, RPL27A, RPL32, RPL36A, RPL36AL, RPL7, RPL9, RPS13, RPS28, RPS29, RPS6KL1, RPS7,
RRAGA, RRAGD, RRAS2, RRM1, RRM2, RTKN2, RUNX3, S100A11, SAMD11, SAMD5, SAPCD2, SAT1, SBF1, SCARB1, SCARB2, SCCPDH, SCG2, SCHIP1, SCN9A, SCTR, SEC61A2, SELENBP1, SERPINA1, SERPINE1, SERPINF1,
SGO1, SGO2, SGSH, SH2D3C, SH3PXD2B, SHMT2, SIDT2, SIPA1L2, SKI, SKP2, SLC12A4, SLC15A5, SLC20A1, SLC25A10, SLC25A51, SLC25A52, SLC29A1, SLC31A1, SLC35E3, SLC36A1, SLC40A1, SLC47A1, SLC47A2, SLC7A11, SLC7A3,
SLC9A1, SLCO2B1, SLCO3A1, SLFN11, SLFN13, SLIT3, SMAD2, SMC2, SMC4, SMIM3, SNRK, SOBP, SOHLH2, SORBS3, SOX8, SPAG5, SPARC, SPC25, SPRED3, SPRY1, SPTBN4, SQSTM1, SREBF1, SRGAP3, SRXN1,
SS18L2, SSR3, ST3GAL2, ST3GAL4, STARD13, STARD5, STAT5A, STBD1, STK38L, STMN4, STON1, STON1-GTF2A1L, STRA6, STX4, SYN1, SYNJ1, SYT1, SYT11, SYT4, SYT6, TAGLN2, TANGO2, TBC1D14, TBCK, TBX2,
TBX20, TCEA1, TCF19, TCF25, TCF4, TEAD1, TEF, TEX2, TGFB1I1, TGFBR1, THEM6, THYN1, TINAGL1, TIPIN, TK1, TLE3, TLE5, TLE6, TLR12P, TMEFF2, TMEM106C, TMEM108, TMEM131L, TMEM151A, TMEM176A,
TMEM179, TMEM198B, TMEM209, TMEM229B, TMEM64, TMEM87B, TMOD2, TMSB10, TMTC2, TNFRSF12A, TNFSF13B, TNIK, TNNT2, TNRC18, TNRC6B, TONSL, TOP2A, TPBGL, TPM4, TRERF1, TRIB2, TRIM21, TRIM25, TRIO, TRMT1,
TRPS1, TSC22D1, TSHZ2, TTC12, TUBB2A, TUBB2B, TXNRD1, UBAP2, UBB, UBC, UBTF, UFSP2, UHRF1, UNC5A, UNC5C, USE1, USF3, USP11, VASH1, VAT1L, VAV2, VEGFC, VGF, VKORC1L1, VTI1B,
VWF, WARS1, WDHD1, WDR1, WDR6, WWC2, XKR7, XPO1, XTBD1, YWHAG, ZBTB2, ZBTB38, ZCCHC24, ZFAND5, ZFP41, ZFPM1, ZNF136, ZNF217, ZNF275, ZNF333, ZNF827, ZWILCH, ZWINT, ZYX

Gene set: Neuro2a Htt72Q-ni Vs Htt72Q-i PMID28743452
Study: PMID:28743452
